Organism: Homo sapiens
Source: Harmonizome dataset NIBR DRUG-seq U2OS MoA Box Gene Expression Profiles
Set type: drug perturbation
Association: gene-drug perturbation associations by differential expression of gene following drug perturbation
Measurement: gene expression by RNA-seq

Increased expression (796):
CYP4F2, IRGM, MT1E, MT2A, PLK5, CSF3, TIMP1, NEFH, ISG15, DISP3, RPL3L, CYP4F3, MT1X, HBA2, PLIN5, MMP10, GAST, MMP13, GBP5, PRR20G, HBA1, CLU, SQSTM1, NR1H4, SHD,
PAEP, CHGA, TMPRSS9, POLR2L, ATP1B2, ATP6V0B, BTBD17, JPT1, DNAH3, NXF1, UBA52, NPPC, RPL28, PHLDA2, EGFL7, PRPH2, CCN2, MT1G, ELOB, FTCD, TPSB2, TNFSF9, BAIAP2, SLC25A21, VGF,
DNAJB1, PRDX1, FRG2, STMN4, NOSIP, TCN2, GSTP1, CHST8, SCRT1, SREBF1, GOLGA7B, IFT22, TMEM205, EEF1D, GAL3ST1, RNF223, RPL8, SBSN, RPLP2, COX6A1, AVPI1, ADRM1, ARC, NDUFB10, RPS5,
FOSB, RPS15, HSPA1A, TUBA4A, CYP1A1, DYNLL2, TMEM198, PARP16, UBL5, TTC9B, RPS18, PIKFYVE, NR4A1, DDIT3, MAPT, CYSRT1, TRIM9, AAMDC, BOLA2B, HRH3, CAMKV, MSRB1, UPP1, PNPLA2, ARL14,
RPS2, PLK3, DCXR, RPL38, PIM3, SNRPD2, RPL37, PRKCG, SLC6A3, SPTAN1, CGREF1, FAU, ATG101, COL26A1, CALN1, RRM2, TXNDC17, RAB3A, AREG, RNASEH2A, HMGCS1, IFI30, BIRC3, CBX4, CKB,
CPLX1, MAFK, EIF3K, HPCAL1, SNRNP25, MT1H, COXFA4L3, MICA, TUBB2A, MRPL55, ASMTL, ZNRD2, SYT5, REEP6, SYP, PPY, DHRS2, SF3B5, SRXN1, RRAD, CPA4, TUBB4B, LOC112694756, RPL18A, RNF138,
OSER1, CD55, TACC1, CLDN6, TRIM15, GNB1L, ZFP36, SNAP29, DUSP12, TXNIP, ELOF1, EIF4A3, PTGS1, SYN1, RHOB, RPL35, CRISPLD2, KLC3, FOS, DUSP5, RNF114, RPS10, C11orf96, RPL36, CRTAC1,
NANS, RPL23, IL11, ARFGAP1, PCID2, SLC25A4, ZNF669, NDUFV1, EFNA3, HES6, FRMD8, FAM89B, FLNC, SIRT7, CLBA1, AFMID, SLC2A3, CEP131, PASD1, ASB6, HPCAL4, CDKN2D, FAM117A, EGR4, DEF8,
DNAI1, BIK, EDF1, PTPN1, EHD1, BLVRB, ATF3, COX4I1, SLC2A14, RND1, ARID5A, MAFF, FGFR3, ERN1, RPL11, TPPP, LYPD3, ITGAX, SNCB, METRNL, PPP1R3C, MIDN, LCMT1, FBL, PI3,
OLIG2, GSTT2, BOP1, PTH2, RPL19, CXCL8, RPL9, BUD31, PTX3, PLEKHH2, NATD1, HOXD1, NAA10, STAP2, RGS16, TGFB1, RPS9, RASGRP2, SERTAD1, MKNK2, ARHGAP9, HID1, CDH15, SNX8, SDC4,
IMPDH2, MAP2K3, IRF8, GRHL1, KCNQ2, GSG1L, ATG4B, CCS, CLCNKA, ARL4D, SIGIRR, KRTAP3-1, DACT3, RNF181, SLC17A7, BBC3, RPL29, NDUFV3, CARMIL2, MT1B, PLAT, RPL32, MIGA2, MICALL2, ARRDC4,
WNT9A, GRIK5, SMPD3, THEM6, TUBB2B, RPL36AL, ZNHIT1, TMEM52, SOD2, PFDN5, EIF3C, EMC3, CHST12, HAP1, OTOP2, YPEL4, VIPR1, PLEC, GNG7, SIRAL2, IER2, MYCT1, NFKBIE, GCAT, PPP1R1A,
ROPN1L, CCDC85B, CCL20, MRPL13, BAIAP3, HHATL, DUSP2, LRRC46, PPP3CA, PEX16, ACTN2, SSR4, EPHB3, NLRP4, INSIG1, N4BP3, NPRL2, LRRC23, MCL1, ZFP90, TENT5B, RPL26, DENND3, RPS28, CHCHD7,
ARID3B, KLHL21, OASL, KLF2, SLC9A1, RAB24, OAZ1, MARK3, SERPINB1, AURKAIP1, SCN3B, TUSC2, AFTPH, C19orf73, PRADC1, PPM1J, GRN, DAGLB, MAPKBP1, NKD2, ETV7, RBBP6, LIN37, ATP6V1D, TAOK3,
NAA38, ANTKMT, TFIP11, ESS2, NDUFA2, MAP1LC3B2, RNF208, ATG2A, LPIN1, TNFAIP3, GDE1, VASN, BBS12, SHISAL1, PLEKHO2, SNAI1, LGALS7B, ALAD, CYLD, ZNF593, SLC16A3, TMC8, RHOF, MRPL40, ACOT7,
ETV5, POLR2H, PRDX5, GVQW3, ING1, ODF2, ZNHIT2, PCMT1, RPS15A, ATP5MC3, FAM43A, NQO2, ZDHHC11B, SLCO4A1, TTYH2, ZER1, JMJD6, PAG1, PPP1R16A, MAFA, MRPS17, CCNYL1, CCND3, PLLP, BAMBI,
MYL12A, PHKG2, GPX4, TMEM86A, FAM222A, CEBPA, SHF, SDF2L1, CDO1, PER1, LRWD1, WDR47, RPL18, UFD1, NDUFB7, ABCA7, RPL27, RPL7A, RNASE7, AAK1, FHOD1, RPS16, MAST3, FXYD1, GPAA1,
CHRNB2, PMM1, SLPI, TMCC2, EZR, RFPL4A, PARD6A, FBXO33, GADD45B, IGSF8, ARG2, KHK, GPR157, ETFB, FARP2, TPRN, ADCK5, PPP2R5B, TPRG1L, TECR, RSL24D1, CLSTN1, DRC9, RTN2, TBCC,
PLEKHB2, RELT, RGS3, ZKSCAN5, ACSL3, ZFYVE27, SH3PXD2B, CHAC1, EXT1, POLR3H, CYTH4, SUPT5H, BRMS1L, GM2A, SNN, RPS21, RTBDN, CDK2AP2, SLC38A1, PBX4, GATA4, RIMKLA, PLCD1, SMIM29, CARD19,
SLC25A39, NDUFA11, PTPRH, ZCCHC17, JMJD4, EIF3L, CARHSP1, SIRT4, ABCA2, AKAP13, ZFPM1, MINDY2, PELI1, ORMDL2, GPR3, RMC1, FN3KRP, IER3, YKT6, PGF, TSPAN13, SEC11C, TMEM120B, TRIB1, FAM53C,
TRIM26, CXCL3, WSCD1, MPV17L2, MED9, PLA2G15, TALDO1, COL5A3, CBR1, SAPCD2, GCDH, SLC52A2, TMEM190, RELL2, COPE, FOXO1, METTL23, SUN1, SMARCD2, DLGAP2, PUSL1, CRK, CRB3, LMNA, PIGH,
FBRSL1, KATNB1, CD320, DCTN3, RUNDC1, SCN4A, PGP, LYSMD4, NDRG1, IDH3A, CHTF18, OPTN, IL23A, GPS2, DNAH17, AURKC, PKD1, C19orf81, RPS27, C2CD2L, NR4A3, HEY1, AMDHD2, CTU2, WRAP53,
SERPINE1, SPATA2L, SAT2, PCYT2, HSPA1B, OSBPL2, IFT27, UQCRH, GMCL1, SUOX, STX5, ABAT, SPATA2, FAM187A, KIAA0513, RPUSD2, UFSP1, FCHO1, COQ8A, BORCS6, INPP5K, SOWAHC, LGMN, TMC6, ANKRD1,
NTMT1, ACYP2, KIF9, CRELD2, MED29, BEST4, MSX2, CHIC2, TKTL1, HSP90AA1, NFIL3, MAP3K14, HOXA5, SLC25A44, BRAT1, RAB40B, IGFBP1, TMEM256, GTF2B, EML2, JUND, ZNF778, UBN1, ABCB1, TENT5C,
SH2D3C, R3HCC1, DAPK3, JSRP1, ALDOC, SYNGR2, C11orf24, SLC39A3, PARD6B, AMN1, ARHGAP27, DGAT2, HBEGF, ATOX1, TIGD3, ID4, POLG2, SLC12A9, SNAPC2, RACK1, ZFYVE1, BTG1, PPFIA3, CRAMP1, PSME2,
CDPF1, PLAG1, CSRNP1, MAPK8IP2, HELZ2, SERTAD3, ZNF316, RUVBL2, INAFM1, GFPT2, ZMYND19, EXOSC4, SCYL1, RAET1G, MDH2, AGFG2, CTAG1A, GCNA, EDC4, SLC26A6, UBXN1, PPP1R12C, EIF2B2, C1S, DUSP18,
RPL37A, TOMM20, MAP1LC3B, KATNBL1, MRPL10, STK4, ZNF394, SURF2, ZNF57, LRRC59, MYT1, CDC42EP2, LACC1, PIGF, APEH, SLC35E4, C2orf81, CHKA, SNAPC4, INKA1, INTS5, OTUD3, POP7, MOB2, ACAA1,
ANKRD37, IDI1, TUBGCP6, GOSR2, AKT1S1, RHEBL1, ITGA2, ATP5F1D, ABTB1, RPS19, TESK2, PCDH8, TPI1, FANK1, ZC3H10, PCCA, WIPI2, LGALS9, ZNF530, NIPAL1, RAP1GAP, KCNN1, CD83, TNFRSF10B, TBC1D16,
DENND2C, SLC25A25, PPP1R16B, DRC7, PLEKHM1, KLHL25, OLFM1, ICAM3, COLEC12, NGFR, TESC, ZFP92, VDR, KHDC1L, TOB1, CKS2, RHPN1, CIAO1, EPAS1, POLR3K, STX1A, POLM, CLIP2, GADD45A, MTRF1L,
HAUS3, YIF1A, C20orf144, ZC3H12A, SWI5, ZFAND2A, CDKN1C, A1BG, MEIG1, RSPH1, NRIP3, HDAC5, ADPRHL1, MRNIP, C3orf62, CYB5R1, LMTK3, TSPYL2, STAT1, RHBDD2, RTF1, ALAS1, IPO13, EIF1AD, TIMP2,
ADGRV1, IGFLR1, PCYOX1, TRAFD1, SPATC1L, KIF13B, SLC66A2, HOOK3, CLCN2, COX5A, LRRC8E, TMEM183A, ZNF324, ZSCAN21, IFT43, ZNF577, RNF126, GALK1, PPFIA1, ISL2, NDUFB9, PHETA1, ZNF780B, SPIB, ATP5F1B,
MORN2, UBB, MARK4, AMBRA1, PGBD5, NUDT22, KCTD5, SPSB2, KIF19, GOLGA3, CIB1, LIME1, NFKBIZ, ZNF343, SAMD4B, CLN8, NUDT16L1, FBXW9, HOOK2, MRPL41, SCO2

Decreased expression (1848):
AP1M2, PCLO, HDGF, TRIP6, CLPTM1L, SERPINH1, TMSB4X, NNMT, HSPB1, PDLIM1, TUBB, TUBA1B, CDK4, PCBD1, DTYMK, AXL, ARLN, PSMB5, FSTL1, CTSC, KRT80, CMTM3, NUCKS1, BIRC5, TYMS,
TPGS2, MAGED1, SUMO2, STMN1, PDLIM2, PHF19, TPM1, GNAS, AMIGO2, CCDC80, CKAP4, IRAK1, S100A10, LOXL1, SCARA3, MAP3K20, GSDMD, GNB1, CCNB2, SDC1, BRK1, ANXA10, SYNPO, SNX5, KRT75,
MAGED2, CRYAB, IRS1, RAB34, ANP32B, UBE2C, HRNR, CNN3, JTB, LAYN, ATN1, TUBA1C, CCND1, KRT81, REPIN1, CCND2, MDK, ANXA2, ARID1A, KCNJ3, KLK6, DMAC1, ADI1, GPX8, NEK6,
SCRN1, CDCA3, CRTAP, HDGFL3, LARP6, BID, SCHIP1, RAN, PGM1, RHNO1, HNRNPD, HCFC1, HAPLN1, CSDE1, CSE1L, RHOBTB3, HDAC7, SPARC, DBN1, SUN3, C22orf39, ALDH3B1, TFDP1, MTA3, KCTD15,
CENPM, LOXL4, MBOAT7, GSTO2, UBE2J1, MELK, SHCBP1, RANBP1, MTHFD1, BCAT1, TGFB2, COMT, CFH, TNNT2, CAV1, S100A2, EVA1A, S100A11, ALOX5, CTSL, TXNDC5, LSM7, CMBL, ACTR3, TAGLN,
ABLIM1, YWHAE, MOV10, CCDC9B, COMMD4, CAVIN1, MYCBP2, NDUFAF8, PFDN1, MICALL1, IL18, PMF1-BGLAP, RPL22L1, CAPN2, TUBB6, ANAPC16, COL16A1, SPATS2L, PDIA6, EDIL3, NAP1L1, CENPA, VIM, TOE1, NSD2,
TACC3, TCEAL4, USP22, ZFP36L1, HSP90AB1, EDN2, SH3KBP1, NUPR1, RBX1, CPNE2, CUEDC1, HMGB2, SYDE1, USP13, CTDSPL, RNASEH1, RAB15, FOXF2, XRCC6, FOXD1, GPC1, C1QTNF2, SMYD2, TXNRD2, FLII,
ZBED11, ARPC1B, PFN2, FAM171A1, GSTK1, COMMD7, UBE2E1, ACKR3, FRMD6, NPM1, PRR5L, FOXM1, HNRNPK, IFNGR2, SRMS, FADS2, ANP32A, CKS1B, CCDC50, COL4A2, PRRC2B, VAMP8, RNASE12, RNASE3, MFAP2,
PHGDH, SLC12A7, HDDC2, RBP1, MYBL2, FANCD2, CMTM7, VDAC1, ABHD4, APEX1, IGFBP5, RIPOR1, SHISA5, PCLAF, SRI, RAB32, NELFCD, VOPP1, FHL2, OLFML3, B4GALT2, DYSF, UNC13D, CISD2, RCN1,
RNPEP, CCT5, XPO1, HSPB8, FUCA2, SDK1, C1orf53, CAMK1, KCNN4, KNSTRN, NDST1, TRIM56, COL1A1, APOLD1, SCD, SIRPA, DDX54, CCNG1, KCNMA1, IGFBP7, CDH13, ANXA8L1, NQO1, PDCD2, FAM111A,
CCT3, BUB1B, AURKA, ARHGEF40, HNRNPA2B1, KCTD14, GLI3, XRCC5, FIS1, IRF2BP2, GABARAP, MRC2, TOMM22, MMP24, ANXA1, SEPHS1, COL4A1, EPS8L2, MTHFD2, MRAS, EBPL, KCNK1, TCP11L1, MRPS16, TRIM5,
PEF1, MRPL9, CDK6, TIAM2, PLAC8, CCDC102A, C1orf198, DDB2, SEPTIN8, BEX3, DUT, NF2, CALD1, PSMC3, SP100, CXCL14, BACE2, TRIO, FKBP9, LAMA5, SLC7A11, HNRNPUL1, MGST1, TZMP1, MARVELD1,
DPEP3, ADAMTS12, TRIOBP, EMB, EIF4G2, FJX1, UCK2, P4HA2, TRIM16, MTHFD1L, PKN1, GXYLT2, TMPRSS4, LRRC41, EEF1A2, STRA6, MTCH1, MRPS7, KIRREL1, SOX9, PON2, TSEN15, RBMX, CHD3, PSMB6,
HYLS1, PNPO, RPS27L, MYL2, UBTF, MCM3, THY1, QKI, DNPH1, MOB1A, SVIP, CAMK2N1, EMP3, MSANTD3, RBM3, MICOS10, LRP10, IFITM3, CD151, AK5, ANTXR1, TNNT1, CDK2AP1, TAF9B, TMA7,
SLC25A26, OST4, GTF3C6, CD276, CC2D2A, NUDT15, DDX17, NAE1, UBAP2L, RUNX2, KPNB1, SNX6, TRIM58, BMP1, PTGFRN, HMGA2, PCOLCE, BOD1, MARCKSL1, PFN1, SNX12, HOXB7, SMARCD1, FST, NCOR2,
BABAM2, IFRD2, TGFB1I1, ZXDB, ZC3H7B, KIF4A, GLS2, DMAC2L, PBDC1, CRTC3, SUGCT, MDFIC, SMARCB1, GPC6, TIMCC, MAGEC1, MRPL33, NME4, HINT1, PTPRF, HMGN3, TSPO, NFKB1, KIF2C, DNAJC5,
PSORS1C1, PTPN14, INPPL1, COX8A, SEPTIN9, DNAJC8, ZNF428, RNF7, BEX2, GPC4, CZIB, TMEM268, LASP1, CCL26, CNDP2, CAPNS1, ZNF185, SYTL1, NCF2, USP5, ALDH18A1, SPG21, PPP1R13L, ADNP, BAG2,
QPRT, MCM5, EPC1, NREP, HOXC11, DHX9, CDK5RAP2, VSTM1, ADAR, ACAA2, SHC1, PSMB8, AP2B1, HNRNPC, SMIM19, NFIB, JPT2, KHDRBS1, RNF103-CHMP3, MMP14, GTF2IRD1, TP53, CHD1L, PLEKHJ1, CALB2,
NRSN2, QSER1, MGAT4B, UBE2R2, USP24, ID3, FEN1, LRRN1, MLLT11, CALM2, CASP4, DYNLRB1, MGME1, ST6GALNAC5, RBM10, PHF10, HSPD1, PPP2R1A, GSTM4, TMPO, DNPEP, UBE2Z, RAI14, ANXA3, FAM219B,
TIA1, TOP2A, ZNF655, GNG5, SEPTIN11, SELENOH, ITGB5, TMEM123, TTF2, PPP4C, YDJC, PHLDA3, SRPX, RCOR3, ANO2, MDFI, TP53I3, CDKN2C, CHURC1-FNTB, SEC14L3, DAXX, PAPSS2, ALDH16A1, CMSS1, NPC2,
CDH2, PSRC1, PPIC, CYTL1, MCM6, URI1, NT5C, DERA, COL8A1, MRFAP1, TRPM2, SDC2, CYBRD1, C5orf46, FBN2, ANXA4, SEC11A, URGCP-MRPS24, CENPL, PARP12, EIF6, PPP1R14B, PHLDB1, ITGA3, SKA2,
MRPL48, MAGED4B, MAGEA3, TMED10, DAB2, CLMB, MBLAC1, OGFRL1, YBX3, PKP4, REEP3, BCL2L13, SERTAD4, DCTN2, ASXL1, ITGAE, CUEDC2, CEBPD, CTBP2, SCX, SOAT2, MID1IP1, EPB41L3, TSPAN4, MAB21L4,
C19orf33, PYCR1, MED28, AEBP1, ERBB2, ANAPC7, HSPE1, APOBEC3C, DGUOK, PDPN, ACTR1A, ZYX, HNRNPA0, SMIM10L1, TM9SF4, JDP2, KIFC1, LIF, PCBP1, PRC1, SGO1, MMP2, CMPK1, PBK, UQCR10,
DNAJC9, ALDH9A1, RPUSD4, HBP1, CTDSP1, DTX3, FXYD5, ATP5PB, STEAP3, PEA15, RIOX2, ARL8A, ZMIZ1, CENPN, ZWINT, AK4, TM4SF1, AP2M1, MINDY4, NUSAP1, STAT6, TRAF7, TCEA1, ACTN1, MFAP5,
KIF20A, DYNLL1, NUP62, MAP1B, RXYLT1, MRPS18B, PTMA, PSMG4, TGIF1, RPLP0, REEP5, SPACA6, TOMM34, UQCC2, PKIB, ANXA11, SYT17, DIMT1, SZRD1, FAM120A, LZTS2, PRICKLE2, ARHGEF39, MN1, HIGD2A,
HNRNPR, BAX, NFYC, PNMA6A, WDR1, GALNT17, DKC1, HACD2, ALPK2, TCEAL2, BMP4, P3H3, TCF12, TNRC18, APBB2, SGCB, BABAM1, ECH1, PSMG2, EIF2S2, CHRAC1, CIZ1, CDC123, STMP1, PLPP3,
TMBIM1, TNFRSF1A, GSDME, GPR176, SERPINB6, MAP3K7CL, CCT7, RCC1L, WWC2, ARHGAP11A, CASP6, TPX2, REXO2, POLA2, EDARADD, MSL1, SDR39U1, KEAP1, SET, PARVA, POLE4, CBX5, WSB2, GART, TOR3A,
KIF23, SMPDL3B, SERPING1, PPCDC, WNT5B, NCS1, TUSC1, DCTD, HOMER3, TENM2, WDR18, SIPA1L1, PLK2, FGD1, ZNF580, DLGAP5, ZCCHC3, PLS3, PLPP4, HNRNPA3, PCNX1, CBX3, ST20-MTHFS, NOTCH3, RNF5,
PXDN, PGRMC2, DUSP3, SLC35E2B, ZNF219, PABPC1, U2AF2, DHRS4, DNAJC15, CENPF, APH1B, SLC25A13, PIANP, SORBS3, PSMD14, FIBCD1, GNG12, WNT5A, MSRA, VCP, HTATIP2, COPZ1, ZC3H11A, RBMS3, PIGW,
KRT8, SSH3, YAP1, PRAME, TYW3, SSRP1, SNRPN, FLOT2, MED24, SPATS2, SLC35D2, ESPL1, TMX2, MCUB, ENO1, KTN1, FOXS1, LYPD1, NEDD8, CMC4, HOXC9, HLA-C, F2R, ILF3, TGFBI,
SMAD3, ALG14, DAZAP1, ATP5MF, SPEG, SNRPB, OSMR, WDFY3, SNRNP40, GALNT14, MAGEA11, AMPH, SYNJ2BP-COX16, TAPBP, DDX6, ZNF853, RFLNB, HACD3, PSMD8, RAB1B, UGDH, EIF2D, LMNB2, CDC42BPA, ZPR1,
SF3B3, RHOBTB1, PATZ1, PLXNB2, WLS, EPC2, VANGL1, PARVB, UFC1, SMCO4, NHP2, SMAD6, PLP2, RASGRF1, PLXNB1, NDUFAB1, DUSP16, CNPY3, HNRNPAB, ITPA, MCM7, BMP5, ARF3, PSMA1, OIP5,
MRPL15, IPO9, CCNB1, DCBLD1, NPRL3, NRG1, EWSR1, MISP, TENM3, NTM, IRF2BPL, CSTB, FTSJ1, PPIL1, ID1, SNX17, SRP72, MOXD1, ERBIN, NUDT8, ZDHHC2, MAPK1IP1L, SAMD1, MYH9, ANGEL2,
AGO2, EIF5AL1, ACOD1, C1orf56, NADK, MXRA8, HIPK2, POLD3, C1orf216, ZNF827, ATRAID, FUS, DARS2, FGF1, ZNF644, HMGB1, BCAR1, UBE2Q2, PARP2, SPINDOC, NEK7, PKN2, NAA20, HHAT, DYNC1I2,
MKI67, PHLDA1, SOX12, DPY19L1, RBM14-RBM4, OXCT1, PPP1R8, NASP, CUL4A, NIPA1, TK2, TCF25, DUSP22, EIF2AK2, UBA5, GSTO1, VEGFB, PIAS3, LBX2, TNNI3, MPRIP, MCC, ARHGAP5, RBM8A, UBE2E3,
NDUFA10, DEK, BMPR2, CMAS, WIPF1, GAS6, SMG5, ATP5MC1, MUS81, DCTN6, RRAS2, RIPOR2, RHOQ, HRCT1, RAB43, RAP1GDS1, MED16, PLAGL1, SDF4, PTGES3, CUL1, PXMP2, TBC1D9B, LANCL1, HOXA11,
CDC42, SNAPC3, HLA-B, TLE5, PAGE2B, CCNI, CTPS1, COA6, AJUBA, OSTC, RUVBL1, TMEM109, ZKSCAN2, IKBKE, DNAJB12, VPS72, AOX1, KPNA3, EGLN2, EMC10, PRNP, INPP4B, WFDC3, GNPAT, VGLL4,
STAG2, TOR1A, CDCA5, WNK1, RPN1, ADAM19, PPIA, SPTB, FXYD6-FXYD2, SLITRK5, MAN2A1, SYNGR3, SLC25A37, INTS10, PYM1, SMARCA1, DHRSX, BCL2L1, CST3, PSAT1, RNASEH2B, IPO5, TMEM39B, QTRT1, SSC4D,
DOCK2, TMEM45A, TLCD4, HNRNPH2, PPM1F, TRIP12, ZBED1, P4HTM, ZBED5, PCNX4, CASK, SACK1H, STARD13, URM1, ERH, C5orf15, TRA2A, EZHIP, KLHL5, MRPL49, COX20, CD70, HMMR, GPATCH4, DNAJA1,
PYURF, RRAGD, OCIAD2, NOP10, UXT, NTPCR, YARS2, EXOSC10, RXRA, IFITM2, NUTF2, NEDD4, PDGFRB, VPS36, RNF144A, MAGEA8, ECHDC1, WWC1, UBE2L3, MYRF, C6orf15, YWHAQ, DCHS2, SMAGP, RAPGEF1,
MED4, TPM4, FOXP1, PTPN18, PPIH, ADD1, UGP2, TMSB15C, CFLAR, PALLD, SCAF11, PSMD7, ITM2C, HSD17B11, EIF4EBP1, RHOA, ADGRE5, RCC2, DENND5B, HAX1, ANKRD40, TPD52L1, GLI2, CDK1, CD99,
KCMF1, TAGLN2, LSM5, PRKRA, TMEM200C, TM7SF3, TMEM101, PHF5A, NUDT19, TLN1, TXNRD3, RBFOX2, ARF1, EDA2R, LINC02762, DUS3L, UBAC2, PLK1, NONO, NDUFB2, AK1, CA12, ENC1, PACSIN3, CLNS1A,
PTOV1, SRSF1, CPSF2, SH3GLB1, HIRIP3, DIS3L, PIR, G3BP2, SNRPC, NUP107, KCNH8, COPZ2, NSUN4, PSMD5, PRMT2, MEX3A, SENP6, BPTF, TIMM21, WNT11, ANLN, HOXC10, ZCCHC9, BORCS7, DERL1,
TCEAL6, LAMTOR1, CHST3, EGFLAM, ENSA, PTPRM, MED22, ENOSF1, VPS28, TP73, TMED4, PHLDB2, ADCY8, BCCIP, TBC1D22A, PEX10, TPM2, LNP1, MYL6, SCCPDH, NADK2, NDUFA9, GTF3A, PYROXD2, HNRNPF,
UTRN, RRM1, TNPO1, TCF7L2, MTLN, TRNAU1AP, PPME1, NBDY, TPD52L2, LIMS2, SPPL2A, SUCLG2, TGM2, TMED1, IPO4, GNAL, PPP2R1B, POLR1B, LSM6, UHRF2, PID1, AIFM2, CNIH4, CHCHD5, SRP9,
LOX, PPIE, PTPN21, MPDU1, SRSF7, CSDC2, LRR1, PANK4, DCP1B, SAFB, MAPK12, SRSF3, CHSY1, NME6, NMU, TRPC4AP, TMEM18, TAF8, WDR33, UNG, SLTM, ERG28, PRKDC, PIGT, CIAO2A,
PAQR8, RACGAP1, COA4, WNT6, DIAPH3, POMZP3, INTS14, TSC22D3, NENF, MAF1, CRABP2, SEMA6B, PCCB, TUB, RPN2, CNOT6, APOBEC3B, RAD51D, SNRPA, OSBPL10, TRAM1, LDHB, FOSL2, FUZ, KIF5B,
NDUFS2, RIN2, CKLF-CMTM1, MORF4L1, ARMH3, IVD, HACD1, ARPC5, PHF23, CCNA2, SLC71A1, CENPU, STXBP2, UBE2E2, RBMS2, NDN, FRMD5, SMC4, CTDNEP1, FPGS, TMEM106B, INHBA, METTL3, CSTF2, CHORDC1,
TWSG1, COL13A1, NRP1, MB21D2, FYCO1, RIN3, C12orf57, MRPS25, GPN1, PDLIM7, CAV2, GID8, SLC9D1, PER3, NINL, USP47, EIF2AK4, DEPDC1, NUAK1, CDC42EP3, SYCP2, NIN, BANF1, AKT3, RFTN1,
EEF1A1, TACR1, PPARG, HMGB3, TRIP13, TBC1D2B, PDE7A, LGALS3BP, MOB3B, TCF7L1, BMP7, TRIM22, RTL8B, ITGAV, CENPE, SIX5, PSMA4, POFUT4, RAB27A, PDE10A, MMP23B, ARSI, CXXC5, PMEPA1, LANCL2,
LMO4, WARS2, PODNL1, SHROOM3, DHRS4L2, NSD1, CHCHD1, PKIG, MZT2A, ZNF22, PLAU, MRPS11, CTSZ, PATL1, P3H4, FANCI, RUNX1, PCBP4, KDELR1, KIF11, MMADHC, AHSA1, METTL9, LIMS1, CLN6,
RABL6, DPYSL3, SPC25, IL31RA, ZFYVE19, ARL5A, STAC, CSK, DNMT1, RPS6KA4, SH3BGRL, CAPZA1, FZD2, SNX7, MAF, KLHL2, GLYCTK, ARID1B, MRPS9, ARL2BP, CACYBP, MTFP1, LRIG3, SNRPE, GPR87,
SHMT2, FBLIM1, SNRPA1, CHEK1, PEX19, TLNRD1, PFKL, APBA2, PTPRA, ECM1, FAM114A1, GNAI1, ZNF467, SARNP, MYOF, PTRHD1, PARD3, UFM1, NACC2, BBX, RCC1, PTPMT1, NCOA5, MRPL14, SELENOF,
SCMH1, MAGEA4, PTK2, RARG, MSI2, INKA2, CDC42EP1, C12orf75, HPS4, ELOVL6, HENMT1, NOB1, GABPB1, DMAC2, SPAG7, TBL1XR1, CENPV, SGCE, DDIT4, ZNF207, ACOT9, CFAP58, NIPSNAP2, ATF7IP, NOL4L,
SLC25A24, FAAP20, SLC1A3, ELFN2, NDUFS3, SREK1, UNKL, IL7R, ZNF395, CAMK2D, SPAG5, FOXN3, MAP3K6, CUL7, TMEM263, LSM14A, MUC12, FNTA, MBNL1, GP6, TMEM223, DNAJA4, PDGFC, INO80E, IFI27L2,
AKR1B10, MSRB3, CDCA8, TMED9, BRIP1, SPRYD4, SYNGR1, UBE2D3, DHX15, TMEM254, PTPRG, GPNMB, DPYSL2, CGGBP1, CNBP, DUS2, GLMP, BORA, GRHPR, PDCD5, PTBP1, ADGRA3, PTGIS, RAB31, TSR2,
DSN1, GTF2IRD2B, KRR1, XBP1, MYEOV, PCK2, TMEM65, IKBIP, ARF5, TRPV4, MTSS2, CHST14, CDC7, NUDT2, EIF2B5, RHEB, ZNF32, DHRS11, TIAL1, PTBP2, TSPAN31, HNRNPDL, TMEM37, ABCB9, HAUS1,
MCCC2, SNRPB2, MMP16, DRC8, CPNE1, SPNS1, RRP36, TFG, FN1, SLC35B1, VDAC3, STRN4, SETD7, PUS1, CTF1, SERF1A, GAR1, SMG9, NPPB, TIMELESS, CDC16, C1orf21, SIK3, VAMP5, LTBR,
TUT4, APOL1, RAD23B, WDR12, BCL3, INO80, TRO, RNF8, NUF2, ITM2B, RBPMS2, HJURP, CADM1, R3HDM1, HTR1D, TMA16, CREB1, TSPAN6, GSG1, CDKN1B, POLR1D, AKIP1, NEXN, TNIP1, ECI1,
MRPS14, CTBP1, CLCF1, SDHAF2, ZNF280D, SNW1, TRIM38, PHC2, ABHD14A, DYNLT1, STOML2, BIN1, MGAT5B, CAND1, SELENON, CCDC12, SLMAP, TMEM230, UBAC1, MAD2L1, SMIM15, KCNC4, HSP90B1, KLHDC3, FASN,
NDUFS4, SCLT1, TP53I11, VRK2, CERS2, RSPO4, SEC63, NSMAF, MDM2, SYNCRIP, BMPR1A, ANO6, BLOC1S6, ZUP1, RUSC1, AGK, NME1-NME2, MGLL, NDUFC1, C6orf136, AKR1B1, CEBPG, SUSD1, PCDHGA1, ZMYND11,
PHETA2, CDK14, PSMC5, IGF1R, TLK1, AFG3L2, DEPDC1B, GALE, TRAF3IP2, ZDHHC13, DRD1, EIF4G3, MFF, SLC39A13, TCEAL8, ZNF568, TLK2, CLSPN, XRN2, LSP1, EXOSC1, FARP1, DDX39B, PDCD6IP, PIK3IP1,
PRDX3, TAB2, KLHL23, PRKACB, ANKRD44, F2RL2, PDLIM3, POGK, WTAP, XPO4, CWC27, SPRED1, GPM6A, GSTZ1, AVEN, SLC7A8, CCAR1, MUC1, COL9A2, DDX60L, RTF2, LAMB1, KIFC3, KRT7, GPRASP2,
CORO2B, SLC35A4, PTPN9, ATPAF1, RNF166, FMNL1, NNT, SMARCA4, TLCD3A, FIGN, CMTM8, MLLT10, CYFIP1, SMAP1, IDS, METAP1D, POLR2M, SLC39A1, NT5DC2, SUV39H1, LDHD, COPS6, CYB561A3, LHFPL2, DECR1,
SSU72, HEBP1, PDGFA, SLC6A9, NCBP3, ILDR2, RPL30, PRTFDC1, SFPQ, MANBAL, TRIM28, SHOC1, LRRC75B, FBXO28, ZMYND8, PPP4R1, COQ9, HGSNAT, GAREM2, YWHAZ, USP6NL, ARHGAP31, FBXO7, UBAP1, ZC3HC1,
GNB5, CBX1, LSM4, ARHGEF35, NT5DC1, HOXA10, PARP9, PPT1, E2F5, NCKAP1, HNRNPU, RBM39, HOXC4, YY1, GUCY1A2, LCTL, TNNC1, MXD3, TRIM47, VAPA, MYDGF, PHC1, DENND1A, RAD23A, RMI2,
INTS9, DNAJC25-GNG10, TAF9, TWF1, CHMP4C, ASTN2, PIF1, UBASH3B, MRPL30, RBMS1, ADGRL2, TMCC1, TACO1, SALL1, PHPT1, TMEM126B, FAM120C, TNS3, SIAH1, FBXL19, ANAPC15, GATD1, LMO7, SEC23A, SF3A3,
HR, CDC25C, S100A6, MYD88, DCUN1D4, ERCC6L, RPRD1B, GLIPR1, ITPRIPL2, ZNF618, SRSF4, MRS2, SEL1L3, CCDC43, CRLF3, PSMD10, MED12, CISD3, TXNDC12, TPD52, TOMM5, RAVER2, MTG1, RNF217, LRP12,
E2F8, C1RL, UBQLN1, POLE3, CUX1, TMEM168, BEND7, KIF22, ZFP64, NT5C3B, TRIM6-TRIM34, VGLL3, ORAI2, CCNB1IP1, TRIM8, BTBD3, UBTD2, NACA, CASKIN2, SH3GL1, ACO1, NIPSNAP1, ZBTB2, LMAN2, TNS1,
MRPS21, ZFHX3, ZNF609, AKT1, TMEM98, DGKH, TPGS1, LRMDA, LMNB1, TPBG, GNAQ, SLC35F2, SPCS2, MBOAT2, SNCG, AGTRAP, TMX4, PTGES2, LAMTOR5, CDC27, KIAA1671, KIAA1143, SEM1, KIF18B, ZNF704,
TMEM126A, DDX51, HNRNPH3, GATA3, DGKA, NEIL1, ISCU, MZT1, CCDC74A, MESD, MRPS10, ASIC1, ALG10B, NPFFR2, MCRS1, EFNB3, NRIP1, GBE1, ANKRD52, ADGRB2, PIGBOS1, YBX1, TRIM32, WBP11, ORC3,
SERBP1, PHLPP1, WDR13, VAPB, QTGAL, GALNT15, PHF8, SND1, SDC3, DTNBP1, COPS2, SLC25A15, ECPAS, GPR137C, PCDHB5, ELK4, SRD5A1, CBFB, IGSF3, CFAP97, WASHC2A, FKBP10, MGST2, BIRC6, TAX1BP3,
PDAP1, SMYD5, SENP3, PSIP1, RAB7B, NEIL3, G3BP1, CNRIP1, GLRB, FAABTP, TXN2, SH3BP5, RBM12, CCDC3, CANX, EHBP1, OSGEPL1, C1GALT1C1, G6PC3, SEMA4B, SRSF9, CDCA4, ATE1, VBP1, SFXN5,
TMEM14C, CKLF, PSPH, STARD3NL, PRICKLE3, AFAP1L1, NCSTN, PRPS2, FZD1, NCAPH, EIF4B, ZNF532, PTBP3, CALR, ADRA2C, DCBLD2, PAICS, MAGOHB, GPX1, ADAM9, DIPK1B, LDLRAD4, IDH3B

Gene set: BC-54-ON71_1uM
Dose=1uM, CID 9958520, Reported to be a general HDAC inhibitor targeting HDAC1, HDAC2, HDAC3, HDAC4, HDAC6, HDAC5 (Novartis, 9958520)
Link: https://pubchem.ncbi.nlm.nih.gov/compound/9958520
